CPC006 SW620 6H-qs 11-10.0
Homo sapiens, Enrichr library LINCS L1000 Chem Pert

Set type: genes differentially expressed after treatment with a drug or compound
Resource: https://clue.io/

Up-regulated or higher (80):
- ABR (ABR activator of RhoGEF and GTPase)
- ACTG1 (actin gamma 1)
- ADRA1A (adrenoceptor alpha 1A)
- ALG12 (ALG12 alpha-1,6-mannosyltransferase)
- AP1M2 (adaptor related protein complex 1 subunit mu 2)
- APBA1 (amyloid beta precursor protein binding family A member 1)
- APOE (apolipoprotein E)
- AQP1 (aquaporin 1 (Colton blood group))
- ARPC2 (actin related protein 2/3 complex subunit 2)
- ASIC2 (acid sensing ion channel subunit 2)
- ASPN (asporin)
- ATG9A (autophagy related 9A)
- ATP6V0C (ATPase H+ transporting V0 subunit c)
- ATRAID (all-trans retinoic acid induced differentiation factor)
- AUP1 (AUP1 lipid droplet regulating VLDL assembly factor)
- AURKA (aurora kinase A)
- CA4 (carbonic anhydrase 4)
- CAPG (capping actin protein, gelsolin like)
- CARMIL1 (capping protein regulator and myosin 1 linker 1)
- CAV1 (caveolin 1)
- CCDC106 (coiled-coil domain containing 106)
- CCHCR1 (coiled-coil alpha-helical rod protein 1)
- CCL18 (C-C motif chemokine ligand 18)
- CCL5 (C-C motif chemokine ligand 5)
- CCR9 (C-C motif chemokine receptor 9)
- CDC40 (cell division cycle 40)
- CEP170 (centrosomal protein 170)
- CEP85 (centrosomal protein 85)
- CERS4 (ceramide synthase 4)
- CLU (clusterin)
- COMMD8 (COMM domain containing 8)
- COPZ1 (coat protein complex I subunit zeta 1)
- CREB1 (cAMP responsive element binding protein 1)
- CREB3L1 (cAMP responsive element binding protein 3 like 1)
- CTBP2 (C-terminal binding protein 2)
- CUL5 (cullin 5)
- CYP2R1 (cytochrome P450 family 2 subfamily R member 1)
- DDIT4 (DNA damage inducible transcript 4)
- DNAH3 (dynein axonemal heavy chain 3)
- DNAI2 (dynein axonemal intermediate chain 2)
- DNAJB4 (DnaJ heat shock protein family (Hsp40) member B4)
- DUSP3 (dual specificity phosphatase 3)
- EFCAB11 (EF-hand calcium binding domain 11)
- EHD1 (EH domain containing 1)
- EHMT1 (euchromatic histone lysine methyltransferase 1)
- ENDOU (endonuclease, poly(U) specific)
- EZH2 (enhancer of zeste 2 polycomb repressive complex 2 subunit)
- FAM149B1 (family with sequence similarity 149 member B1)
- FAM50A (family with sequence similarity 50 member A)
- FGF5 (fibroblast growth factor 5)
- FXYD7 (FXYD domain containing ion transport regulator 7)
- GCAT (glycine C-acetyltransferase)
- H2BC8 (H2B clustered histone 8)
- HLF (HLF transcription factor, PAR bZIP family member)
- HTR5A (5-hydroxytryptamine receptor 5A)
- ICOS (inducible T cell costimulator)
- IGKC (immunoglobulin kappa constant)
- IL21R (interleukin 21 receptor)
- INO80B (INO80 complex subunit B)
- INTS3 (integrator complex subunit 3)
- ITCH (itchy E3 ubiquitin protein ligase)
- JPT2 (Jupiter microtubule associated homolog 2)
- KCNJ12 (potassium inwardly rectifying channel subfamily J member 12)
- KCNMA1 (potassium calcium-activated channel subfamily M alpha 1)
- LHCGR (luteinizing hormone/choriogonadotropin receptor)
- LONP2 (lon peptidase 2, peroxisomal)
- MRPS16 (mitochondrial ribosomal protein S16)
- NPAT (nuclear protein, coactivator of histone transcription)
- OSBPL7 (oxysterol binding protein like 7)
- PCCB (propionyl-CoA carboxylase subunit beta)
- PGAM1 (phosphoglycerate mutase 1)
- PPP2R5D (protein phosphatase 2 regulatory subunit B'delta)
- PRKX (protein kinase cAMP-dependent X-linked catalytic subunit)
- RAI14 (retinoic acid induced 14)
- RBM48 (RNA binding motif protein 48)
- REEP5 (receptor accessory protein 5)
- RNMT (RNA guanine-7 methyltransferase)
- SH3BP5 (SH3 domain binding protein 5)
- TNFAIP8 (TNF alpha induced protein 8)
- ZNF329 (zinc finger protein 329)

Down-regulated or lower (24):
- ADCK2 (aarF domain containing kinase 2)
- ACRV1 (acrosomal vesicle protein 1)
- BMP15 (bone morphogenetic protein 15)
- ABCC6 (ATP binding cassette subfamily C member 6)
- ABCC8 (ATP binding cassette subfamily C member 8)
- ASPH (aspartate beta-hydroxylase)
- CRYZ (crystallin zeta)
- AOAH (acyloxyacyl hydrolase)
- EHD2 (EH domain containing 2)
- EPB41L1 (erythrocyte membrane protein band 4.1 like 1)
- CLTA (clathrin light chain A)
- COPB2 (coat protein complex I subunit beta 2)
- ACHE (acetylcholinesterase (Yt blood group))
- AP3S2 (adaptor related protein complex 3 subunit sigma 2)
- DNAJC16 (DnaJ heat shock protein family (Hsp40) member C16)
- GPD2 (glycerol-3-phosphate dehydrogenase 2)
- GM2A (ganglioside GM2 activator)
- KIF22 (kinesin family member 22)
- HDAC2 (histone deacetylase 2)
- ATP9B (ATPase phospholipid transporting 9B)
- DHRS12 (dehydrogenase/reductase 12)
- CIZ1 (CDKN1A interacting zinc finger protein 1)
- ACOX1 (acyl-CoA oxidase 1)
- SEC63 (SEC63 protein translocation regulator)
